Organism: Homo sapiens
Source: Enrichr library LINCS L1000 Chem Pert Consensus Sigs
Set type: genes differentially expressed after treatment with a drug or compound
Resource: https://maayanlab.cloud/sigcom-lincs/#/Download

Up-regulated or higher (247):
ACOT9 ADAM8 ADGRE5 ADIRF AIM2 ANO1 APOBEC3B APOL1 BCL3 BIRC2 BIRC3 BMP2 BMP7 C1QA C1R CCL2 CCL20 CCL4 CCL5 CCN1 CCR7 CD40 CD59 CD83 CD9
CDC42EP4 CDKN2A CFLAR CHI3L2 CHN1 CIAO3 CLDN1 CNN3 COL16A1 CSF2 CSF2RB CTSB CTSO CTSS CXCL1 CXCL10 CXCL11 CXCL13 CXCL2 CXCL3 CXCL5 CXCL6 CXCL8 DDX21 DDX5
DHRS2 DLD DLX2 DMD DUSP5 EGR1 EIF1AX EPHB2 ERAP1 F3 FEN1 FERMT1 FEZ1 FIS1 FKBP14 FOSL1 FOXE1 FXYD6 GBP1 GFAP GFPT2 GINS1 GSAP GSPT2 GTF2H3
HAT1 HAUS2 HBEGF HMGA2 HSPA8 IARS2 ICAM1 ID3 IER2 IFRD2 IGFBP4 IKBKE IL11 IL27RA IL32 IL6 IL7R IRF1 ISG20 ITGA6 ITGAV ITK JUNB KIF18B LAMB3
LAMC2 LAPTM5 LMO4 LPXN LRP8 LRRN3 LTB MAK16 MAP4K4 MARCKSL1 MAT2B MCL1 MCTP2 MELK MFHAS1 MFNG MICAL2 MMP1 MMP10 MMP12 MMP13 MMP3 MMP9 MRPS2 MSLN
MYBL1 MYBPC1 NAE1 NAMPT NAV2 NBPF10 NECAP2 NEFH NFE2L3 NFKB1 NFKB2 NFKBIA NINJ1 NIP7 NLRP2 NMB NME1 NMI NOP16 NOTCH2 NOTCH2NLA NR4A1 NR4A2 NRIP1 NTRK2
ODC1 OPTN PANX1 PARP12 PBK PDGFA PDLIM4 PDPN PFDN2 PHLDA1 PHLDA2 PIK3CD PKIA PLAU PLAUR PLEK2 PLP1 PLXNA1 PMP2 PNO1 PON2 PPBP PRDX2 PRDX4 PRR11
PRRC2C PTPRN2 PTRH2 PUS7 RBBP7 RBM34 RELB RFTN1 RFX5 RGS1 RGS20 ROBO1 RRM2 RRP15 RUNX3 S100A2 SAT1 SDC4 SLC1A3 SLC25A22 SLC35D1 SLC39A14 SLC39A6 SMAD3 SMC1A
SNAP25 SNCAIP SNRPA1 SOCS1 SOD2 SOX9 SPHK1 SPINK4 SPOCK2 SQSTM1 ST3GAL1 STAP2 STK10 SV2B TAP1 TAPBP TBX3 TCIM TFRC TGIF2 TJP2 TMBIM4 TMEM158 TMEM176B TMEM204
TMEM87A TNC TNFAIP2 TNFAIP3 TNFRSF10B TNFSF10 TNIP1 TNS3 TPST1 TRAF1 TRAF3 TRAF5 TRIM14 TRIM37 TXNDC9 TYMP VCAM1 WTAP YME1L1 ZNF160 ZNF44 ZNF721

Down-regulated or lower (247):
ITGB1BP1, ORAI3, ITGBL1, MZB1, PLN, TYRP1, FXYD2, TUBA1A, IDE, SPP1, DDIT4, CP, G6PD, QPRT, DCN, SSBP2, IDH2, TFPI, TIMM9, SERPING1, TSPAN7, FGL1, SLC7A11, FLG, GPX3,
TPD52, CLEC11A, NFE2, CD200, ALDH3A2, CYFIP2, SULT1C2, REEP1, MFAP4, ARG1, TIAM1, MFAP5, RCAN1, FGG, ACTG2, CLDN10, CAP2, SERPINB1, PRSS8, HOPX, FADS1, SERPINB2, EMX2, RGS5, ABHD6,
TMSB15A, CLIC5, ENPP2, SPRY1, CTSH, CDA, SCGB2A1, FHL1, BLNK, ASRGL1, EIF1AY, HSPB1, DNAJB4, RECK, PERP, AFTPH, FAM8A1, MSMO1, FGB, RAB40B, MPDZ, MEIS1, WASF1, CITED2, RNF167,
FGF13, RTN3, MALL, ITM2A, RHOBTB1, FGF9, ALDH2, ACOX2, GDF15, S100A9, CDKN1A, COQ8A, LDB2, GNAS, SASH1, EPCAM, ALDH1A1, EHMT2, IGFBP5, F2RL1, AKR1B10, DPYSL2, EPS8L1, PLCB1, CA12,
SLC39A4, DKK1, GULP1, ANXA11, TEK, OXA1L, A2M, PPP1R3C, RBPJ, ADH1B, PBLD, PDLIM3, SLPI, HMGCS1, PELI2, CNN1, LTA4H, ITPRID2, EPHX1, FCER1A, ACSL4, LEPR, SLC47A1, SCGB2A2, TOX3,
ACSM3, AHNAK2, VAV3, KRT23, PEG3, APOH, CLEC3B, DHCR24, PALMD, GSTM3, EFEMP1, RNF130, PLIN3, KLK11, AKR1C3, PBX1, TBC1D8, GCNT3, AQP1, POU2AF1, TRAPPC3, IMPA2, ADM, CRABP1, CLC,
PLA1A, CRCT1, DEFB1, CHAC1, HCFC1R1, DEPTOR, KLK7, KRT8, ALDOB, ALDH3B1, MS4A3, DHRS9, TUBA4A, ACSL1, PPL, NVL, ALDH1A2, TACSTD2, DDAH2, CCNB1IP1, RRAGD, CTSG, LGALS2, ID4, FOXO4,
THBS2, PCK1, AOC3, GPNMB, AGR2, SC5D, VCAN, PROM1, AGBL5, SH3YL1, COX7A1, CRISP3, VTCN1, LIMCH1, TMPRSS3, MRPS16, ZDHHC11, AGTPBP1, ABCA8, FBLN1, S100A8, P4HA1, ALB, SDC1, SORBS1,
SCNN1A, CPVL, CES2, AKR1C2, ECM1, SCGB1D2, RCAN2, RAB25, TNNT1, KLK5, TSPAN13, S100A7, GOT1, SRPX, PHGDH, ALDH3A1, APOD, SLURP1, NPY, HEBP2, CSRP2, ARHGAP44, CHN2, GAS1, PHF1,
TPD52L1, OLFML3, ACTA2, RCOR1, PLCG2, PTGIS, SPINK5, COBL, COBLL1, IGFBP2, RGS4, CPS1, VAT1, EFHD1, CYP2E1, MTUS1, CFD, MFAP3L, SLC1A1, LMO2, STUB1, ACSS3

Gene set: GDC-0152
